Organism: Mus musculus
Source: BioGRID ORCS
Library: Targeted lipid-related genes library (Rohatgi, 2019) (CRISPRn, knockout, Cas9)
Format: Pool, phenotype screen
Genes scored: 1239
Analysis: MaGeCK
Hit criterion: Score.1 (p-Value) < 0.1
Study: Kinnebrew M (2019), PMID 31657721

Hits (253):
Sufu, Ptch1, Sgms1, Cltc, Ubr5, Pten, Ap2m1, Alg6, Gnas, Alg5, Sptlc2, Ap2s1, Stt3a, Carm1, Atp10a, Fads6, Gpaa1, Cers6, Cers5, Pgap3, Uimc1, Fasn, Aasdhppt, Osbpl8, Ap2a2,
Sp1, Ap2b1, Tafazzin, Ogt, Osbpl9, Ap2a1, Atp5mc1, Sptlc1, Dpagt1, Pigl, Pitpna, Cyp7a1, Acot1, Ggps1, Acer1, Dld, Prex1, Pla2g3, Sgpp1, Gm2a, Slc22a5, Alg3, Insig1, Slc25a20, Akr1c20,
Nudt4, Cept1, Pitpnb, Cyp11b1, Ctsa, Ptdss2, Dpm1, Nqo2, Dpm2, Dgat2, Akr1c14, Atp6v0a1, Naa10, Naa80, Sh3glb1, Phb2, Nr1h5, Lpcat4, Pigt, Eci2, Jmjd6, Tnfaip8l3, Furin, Cyp24a1, Mettl2,
Gml, Wipi1, Pcsk6, Gpx3, Zmpste24, Fabp1, Rbp7, B3galnt1, St6galnac1, Cyp2b19, Mylip, Plch1, Ptpmt1, Aloxe3, Pigr, Sptssa, Ang, Crls1, Dpm3, Aadac, Slc37a2, Nudt3, Cdipt, Acsbg2, Bmal1,
Idi1, Pla2g4f, Esco2, Acads, Stard3, Acsl3, Esyt1, Zdhhc1, Nfya, Abcd1, Mecr, B4galnt2, Inpp5k, Lyplal1, Pigf, Pigw, Nus1, Dmgdh, Rabggta, Abcb11, Pik3r6, Cyp4a12a, Mccc2, Mtmr2, Pmaip1,
Stat5a, Ndufab1, Hadha, Bdh2, Shh, Coq2, Cyp3a16, Acot6, Ptges2, Flot1, Rab5a, Idi2, Cyp3a11, Pigm, Nudt19, Suclg1, Slc27a6, Mcat, Pgap1, Osbpl3, Mboat7, Akr1e1, Plppr5, Itpr2, Coq4,
Loxhd1, Ptgs2, Plg, Pla2g2e, Fdx2, Ncoa2, Slc27a4, Leprot, Smpd1, Acot10, Elovl7, Cyp11b2, Hadh, Sh3kbp1, Crppa, Alpi, Cyp27a1, Alox12b, Acot3, B3galt4, Plcd3, Cidea, Chat, Adh4, Dhrs1,
Pafah1b2, Bhmt, Srd5a3, Gba1, Slc22a21, Coq7, Ppt1, Pgap2, Kdsr, Vapa, Lmf2, Slc37a1, Elovl3, Cyp2u1, Mtmr4, Pag1, Cds1, Pisd, Aldh3a2, B4galt3, Cyp2j6, Them4, Aste1, Ache, Akr1d1,
Ddhd1, Nfyb, Rdh7, Nsmaf, Ran, Rxrg, Hsd17b1, Lhb, Gpd2, Ptgs1, Liph, Acsf2, Abca1, Cyp26a1, Gusb, Pigp, Gpihbp1, Ech1, Plcl2, Arf1, Samd8, Olah, Cyp3a13, Inpp1, Mcee,
Alox5, Fabp5, Btd, Dad1, Slc44a1, Cyp2j12, Coq6, Pnpla2, Pla2g1b, Pdhx, Glb1, Paqr6, Crat, Fitm1, Plch2, Acot12, Scarf1, Acsl6, Fabp6, Osbpl7, Pak1ip1, Slc27a2, Eci1, Apoa2, Oxsm,
Anxa1, Nfyc, Apol9a

Screen: Negative regulators of the HH pathway in NIH 3T3, Sonic hedgehog protein (mouse) 3.2 nM
From the paper: we treated cells with a low, sub-saturating concentration of SHH (LoSHH) that activated the reporter to <10% of maximal strength and selected super-responders, cells with the top 5% of GLI-GFP fluorescence
Cells: NIH 3T3 (Embryonic Fibroblast Cell Line)
Setup: Ligand Exposure, 24 Hours, Sonic hedgehog protein (mouse) 3.2 nM
Phenotype: protein/peptide accumulation
